Organism: Homo sapiens
Source: Enrichr library LINCS L1000 Chem Pert Consensus Sigs
Set type: genes differentially expressed after treatment with a drug or compound
Resource: https://maayanlab.cloud/sigcom-lincs/#/Download

Up-regulated or higher (246):
ACAA1 ACTA1 ACTA2 ACTB ADAMTS5 ADCY3 ADH1B AFP AGT AHSG AIMP2 AK4 AKAP1 AKAP12 AKR1B10 ALDH1A1 ALDH1A2 AMD1 ANXA6 APOA1 APOA2 APOB ARL5A ARPC1B ASCL1
BAG2 BATF3 BIRC3 BUD23 C1S C3 CALML5 CASP7 CASQ2 CCDC86 CCL19 CCNB1IP1 CCT4 CD36 CDK5R1 CHI3L2 CHRNA9 CILP COL15A1 COL9A3 COPS7A CORO1A COX6A2 CPVL CRIP1
CSRP3 CST3 CTSC CTSH CXCL12 DCXR DDX21 DES DHCR24 DHCR7 DLAT DMD DUSP2 EEF1D EHD4 ELP5 EXOSC4 F5 FAM216A FASN FBLN5 FBXL12 FERMT2 FGG FMO2
FTSJ1 FXYD6 GALNT6 GAS1 GATA6 GATM GCH1 GLUL GMDS GNA11 GPC3 GPD1L GRPEL1 GYG1 HEATR1 HIGD1A HLF HNMT HOMER1 IDE IDH2 IDH3A IER3IP1 IL32 IMP3
IMPA2 IQGAP2 ISG20L2 ITIH2 JPT1 KLF4 KLHL41 KYNU LCP1 LGALS2 LMCD1 LMO2 LMO4 LTF MAMLD1 MAOB MAPK6 MARCKSL1 MAT2A MB MGP MRPL12 MRPL23 MRPS11 MRTO4
MSMB MSX1 MYBPC1 MYCBP MYL2 MYOT MYOZ2 NDN NDUFAF3 NES NFKBIA NFKBIE NIP7 NKX3-1 NLE1 NOP16 NOP2 NR2F2 ODAM ORM1 OSR2 OXA1L PALMD PDE8B PDLIM2
PDSS1 PEG3 PER2 PGC PITX1 PLBD1 PLK1 PLN PNO1 POLR3K PPA1 PPIF PRDX1 PRKCD PRKCQ PRMT1 PRMT5 PROM1 PRPF19 PRR7 PSMG1 PTPN6 PUDP PUS3 RAB31
RARRES1 RASSF2 RBM3 RBP1 RFC2 RIOX2 RNASEH1 RNH1 RPP38 RPS5 RRAD RRP12 RRS1 S100P SACS SAMHD1 SDF2L1 SEC13 SELENOW SELL SERPINA1 SERPINA3 SERPINF1 SFRP1 SHCBP1
SLC19A2 SLC39A14 SLC39A4 SLC5A6 SLC6A14 SLN SMCO4 SMPX SNRPB SNX5 SOBP SORD SOX9 SPA17 SRC SRM SRPRB SRPX SRSF1 SRSF7 TEAD4 TENT5A TESC TF TFRC
THBS4 TIGAR TIMM17B TIMM8B TIPIN TNFAIP3 TNNC1 TNNI1 TPI1 TPPP3 TSPAN8 TSR1 TXNL4A U2AF1 UCK2 UGT2B28 USP13 VDAC1 WDR1 YTHDF1 ZNF593

Down-regulated or lower (241):
ABCC3, AHNAK2, AK5, ALDH5A1, ALOX5, AMOTL2, ANGPT1, ANXA1, APBA2, AQP3, ARHGEF4, ARNT2, ASAH1, ASS1, ATP8B1, ATP9A, AUTS2, BAMBI, BCAM, BEX1, BRD8, BSDC1, BTBD3, C1QA, C1QB,
C3AR1, CALCOCO1, CBLB, CCDC28A, CCDC92, CCNG2, CCNL1, CD44, CD46, CD74, CD9, CDC42EP3, CDK14, CDK19, CDKN1B, CEACAM1, CEACAM6, CEACAM7, CEMIP, CHAC1, CHI3L1, CHST15, CLDND1, CLEC2B, CLIC5,
CNPY3, COL4A5, CPA3, CSNK1A1, CSRP2, CST7, CTBP2, CTSB, CTSD, CTSF, CXADR, CXCL14, CXCR4, CYTH1, CYTIP, DAB2, DNAJB2, DOCK9, DSG3, DSP, EDIL3, EMP1, ESYT1, EVI2A, EXT1,
EZH1, FAM13A, FBXW12, FOXO4, FRYL, GADD45A, GAS6, GCC2, GDF15, GJA1, GNAI1, GNG11, GPNMB, GRB7, GSDMB, GZMA, HBP1, HECA, HLA-C, HLA-F, HMG20B, HMOX1, HOXB2, HOXD1, HPCAL1,
HSPA13, HTRA1, ID4, IL1B, ITGA3, ITGAM, ITGB1, ITM2B, ITM2C, JUP, KAT2B, KLF5, KLHDC2, KLHL24, KLRK1, KRT14, KRT16, KRT17, KRT20, KRT5, KRT6A, LPAR6, LRRN3, LY96, MAOA,
MAP7, MAPK8IP3, MEST, MET, MINK1, MOAP1, MVP, MXI1, MYBL1, MYOF, NAV2, NBR1, NCOA2, NDRG1, NELL2, NMRK1, NMU, NNMT, NPTX1, NPTX2, NTRK2, OGA, OGT, ORAI3, OS9,
OSBPL10, P3H2, PAN2, PAPSS2, PBXIP1, PCCA, PDCD4, PDGFA, PERP, PIEZO2, PIK3CA, PIK3IP1, PLEKHM1, PNISR, PNN, PPARG, PPP2R5C, PPP3CA, PRKCI, PRP4K, PRR14, PRUNE2, PTPRC, PXN, RAB13,
RAB5B, RB1, RETREG2, RGS1, RGS4, RND3, RNF19B, RNF43, RPS4Y1, S100A2, S100A6, SATB2, SCARB2, SELENBP1, SEMA5A, SERINC1, SERINC5, SERPINI1, SFN, SLC14A1, SLC27A3, SLC35E2B, SLC38A2, SLC7A8, SNAP25,
SNX6, SPAG9, SPG11, SPG7, SPRR2B, SQSTM1, SRGN, STK38, STMN2, SV2B, SYT1, SYT17, TENT4A, TES, TFAP2A, TMEM158, TMEM176A, TMEM176B, TMEM41B, TPP1, TPSAB1, TPSB2, TRAF5, TSC22D3, TTC3,
TWIST1, TXNIP, TYROBP, UPF3A, VSNL1, WDR26, WDR6, WDTC1, WIPI1, XYLT1, YIPF3, YPEL5, ZC3H11A, ZFP36, ZMYM2, ZNF395

Set: SL-0101-1
